Organism: Homo sapiens
Source: Enrichr library LINCS L1000 Chem Pert
Set type: genes differentially expressed after treatment with a drug or compound
Resource: https://clue.io/

Up-regulated or higher (97):
- DDX28 (DEAD-box helicase 28)
- HNRNPA3 (heterogeneous nuclear ribonucleoprotein A3)
- SPICE1 (spindle and centriole associated protein 1)
- FSCN1 (fascin actin-bundling protein 1)
- PTPN13 (protein tyrosine phosphatase non-receptor type 13)
- HDAC6 (histone deacetylase 6)
- IL22RA1 (interleukin 22 receptor subunit alpha 1)
- WWC2 (WW and C2 domain containing 2)
- ENDOU (endonuclease, poly(U) specific)
- TANK (TRAF family member associated NFKB activator)
- KCNQ2 (potassium voltage-gated channel subfamily Q member 2)
- LDB1 (LIM domain binding 1)
- EPN2 (epsin 2)
- ADH5 (alcohol dehydrogenase 5 (class III), chi polypeptide)
- CNOT8 (CCR4-NOT transcription complex subunit 8)
- ITGB5 (integrin subunit beta 5)
- C5 (complement C5)
- AASS (aminoadipate-semialdehyde synthase)
- HMGA2 (high mobility group AT-hook 2)
- ARHGEF3 (Rho guanine nucleotide exchange factor 3)
- CLEC16A (C-type lectin domain containing 16A)
- GHR (growth hormone receptor)
- MFNG (MFNG O-fucosylpeptide 3-beta-N-acetylglucosaminyltransferase)
- NAXD (NAD(P)HX dehydratase)
- AKR1C3 (aldo-keto reductase family 1 member C3)
- CBFA2T2 (CBFA2/RUNX1 partner transcriptional co-repressor 2)
- PPID (peptidylprolyl isomerase D)
- HNF4G (hepatocyte nuclear factor 4 gamma)
- CLPX (caseinolytic mitochondrial matrix peptidase chaperone subunit X)
- TLCD3A (TLC domain containing 3A)
- XK (X-linked Kx blood group antigen, Kell and VPS13A binding protein)
- SH3BP5 (SH3 domain binding protein 5)
- ABCA5 (ATP binding cassette subfamily A member 5)
- OAT (ornithine aminotransferase)
- IGFBP1 (insulin like growth factor binding protein 1)
- AFF1 (ALF transcription elongation factor 1)
- CAPG (capping actin protein, gelsolin like)
- PPP1R7 (protein phosphatase 1 regulatory subunit 7)
- BCL6 (BCL6 transcription repressor)
- ST8SIA3 (ST8 alpha-N-acetyl-neuraminide alpha-2,8-sialyltransferase 3)
- PLS1 (plastin 1)
- CA4 (carbonic anhydrase 4)
- HLF (HLF transcription factor, PAR bZIP family member)
- NOTCH1 (notch receptor 1)
- CCDC144A (coiled-coil domain containing 144A)
- ATP2A3 (ATPase sarcoplasmic/endoplasmic reticulum Ca2+ transporting 3)
- TPI1 (triosephosphate isomerase 1)
- DICER1 (dicer 1, ribonuclease III)
- CASP1 (caspase 1)
- VAV3 (vav guanine nucleotide exchange factor 3)
- DDX18 (DEAD-box helicase 18)
- CDV3 (CDV3 homolog)
- KCND3 (potassium voltage-gated channel subfamily D member 3)
- ARHGAP28 (Rho GTPase activating protein 28)
- ATP6V1E1 (ATPase H+ transporting V1 subunit E1)
- HLTF (helicase like transcription factor)
- IFNGR1 (interferon gamma receptor 1)
- PGGT1B (protein geranylgeranyltransferase type I subunit beta)
- CCDC91 (coiled-coil domain containing 91)
- BTD (biotinidase)
- ITGB3BP (integrin subunit beta 3 binding protein)
- TCF12 (transcription factor 12)
- TCP11L1 (t-complex 11 like 1)
- HSPA1L (heat shock protein family A (Hsp70) member 1 like)
- KDM4A (lysine demethylase 4A)
- HACL2 (2-hydroxyacyl-CoA lyase 2)
- EP400 (E1A binding protein p400)
- KRIT1 (KRIT1 ankyrin repeat containing)
- CA12 (carbonic anhydrase 12)
- ATP5F1D (ATP synthase F1 subunit delta)
- HEBP1 (heme binding protein 1)
- CENPC (centromere protein C)
- ERAL1 (Era like 12S mitochondrial rRNA chaperone 1)
- CACYBP (calcyclin binding protein)
- FOXRED2 (FAD dependent oxidoreductase domain containing 2)
- DCAF11 (DDB1 and CUL4 associated factor 11)
- DNTTIP2 (deoxynucleotidyltransferase terminal interacting protein 2)
- DSG2 (desmoglein 2)
- CEP104 (centrosomal protein 104)
- BATF (basic leucine zipper ATF-like transcription factor)
- FAM149B1 (family with sequence similarity 149 member B1)
- AIRIM (AFG2 interacting ribosome maturation factor)
- CCHCR1 (coiled-coil alpha-helical rod protein 1)
- DBI (diazepam binding inhibitor, acyl-CoA binding protein)
- JUN (Jun proto-oncogene, AP-1 transcription factor subunit)
- B9D2 (B9 domain containing 2)
- MTHFD2 (methylenetetrahydrofolate dehydrogenase (NADP+ dependent) 2, methenyltetrahydrofolate cyclohydrolase)
- CNOT3 (CCR4-NOT transcription complex subunit 3)
- APOE (apolipoprotein E)
- GPD2 (glycerol-3-phosphate dehydrogenase 2)
- HDC (histidine decarboxylase)
- CHPF2 (chondroitin polymerizing factor 2)
- DLGAP4 (DLG associated protein 4)
- CEP76 (centrosomal protein 76)
- JAK2 (Janus kinase 2)
- ZNF132 (zinc finger protein 132)
- MVB12B (multivesicular body subunit 12B)

Down-regulated or lower (28):
PIK3R3, PPP1R17, OXCT1, STAT5B, DAXX, ST7, DENR, COMT, GATA3, CDKL5, PLCB3, FERMT2, EGFR, ZSCAN18, BRD4, TMCO1, ZSCAN2, ADRA1A, CHKA, ATP5MJ, CALM1, NOS3, ATP6V0A2, CHIC2, NCK2,
ZNF862, IL16, CTTN

Gene list: CPC015 HT29 6H-way 170523-10.0
